# RS-504393

Organism: Homo sapiens
Source: Enrichr library LINCS L1000 Chem Pert Consensus Sigs
Set type: genes differentially expressed after treatment with a drug or compound
Resource: https://maayanlab.cloud/sigcom-lincs/#/Download

Up-regulated or higher (248):
ACACA, ACAT1, ACAT2, ACLY, ACO1, ACOT7, ACOX2, ACSL1, ACSL3, ADD3, ADO, AGR2, AKAP12, AKAP8L, AKR1A1, AKR7A3, ALDOB, ALDOC, AMACR, ANO10, ANXA6, AOC1, AP3S1, APLP2, AQP1,
ATP6V0E2, ATP9A, AZGP1, BET1, BEX1, BGN, BHMT, BPHL, CA10, CALB1, CD200, CDC42EP3, CDH1, CDH3, CDK14, CEACAM6, CES2, CFD, CHGB, CLIC4, CNOT4, COBL, COX6C, CPB2, CRABP2,
CRISPLD2, CRYBG1, CUX2, CYB561, CYB5A, CYP51A1, DACH1, DAPK1, DBI, DCXR, DDAH1, DDIT4, DEFB1, DHCR24, DHCR7, DPYS, DPYSL2, DSE, EBP, ECH1, ECM1, EEF1A2, EFHD1, EHD3, EIF1AY,
ELOVL6, EPB41L3, ERBB2, ERBB4, ERG28, FABP1, FADS1, FADS2, FAHD2A, FAR2, FASN, FBLN1, FBN2, FDFT1, FDPS, FLNA, FLRT3, FRY, FXYD6, GLB1L2, GLYAT, GMDS, GNA11, GNAI1, GPR17,
GPX4, GRIK2, GSE1, GSTA4, HACD3, HIP1, HMG20B, HMGCR, HMGCS1, HMGN3, HSD11B1, HSD17B7, IDH1, IDI1, IFITM1, IFITM2, IFITM3, IGFBP4, INHBA, INSIG1, KDELR3, KLHL9, KRT15, KRT18, KRT19,
L1CAM, LAMP1, LDLR, LEPR, LGR5, LIPA, LPCAT1, LPIN1, LSS, LYST, LZTFL1, MACROD1, METRN, MFAP2, MGAT2, MINDY1, MKNK2, MLPH, MME, MPDZ, MSMO1, MVD, MVK, MXRA7, MYH11,
MYO5C, NBEAL2, NCALD, NDNF, NEBL, NIPSNAP1, NPDC1, NPR3, NQO2, NSDHL, NUCB2, ORAI3, PALM, PAN2, PDZK1, PEBP1, PEG10, PENK, PIP, PLAT, PLCB1, PLG, PLPPR1, PLXND1, PNPLA3,
PON3, PPDPF, PPP1R3C, PROM1, PRSS8, PTN, PXDN, QPRT, RAB13, RAB17, RABAC1, RARRES2, RDH11, RHOBTB1, RIDA, RPS4Y1, S100A14, SC5D, SCD, SCG3, SCGB2A2, SCN3A, SCNN1A, SDC4, SDCBP,
SERPINA5, SERPINB6, SFRP1, SFRP4, SH3BGRL, SLC1A1, SLC25A1, SLC2A6, SLC38A1, SLC39A8, SLC67A1, SMCO4, SNAP25, SOBP, SORBS2, SOX10, SPINT2, SQLE, SRD5A1, SREBF1, SREBF2, SRPX, STK10, STMN2, SUPV3L1,
TARP, TCEAL2, TFF3, TFPI, THSD7A, TLE5, TM7SF2, TMEM97, TOX3, TRIM2, TRIOBP, TSC22D3, TSPAN4, TUBB2B, TXNIP, TYMP, UPB1, VAT1, WIF1, WLS, XPNPEP1, ZBTB18, ZNF423

Down-regulated or lower (245):
A2M, ABCA1, ABCC4, ABCC5, ABCG1, ADM, AFP, AKR1B10, AKR1C1, AKR1C2, AKR1C3, ALDH3A1, AMD1, AMPD3, ANXA3, AQP3, ARHGDIB, ARMCX2, ASPM, ATF3, ATG4A, BAG3, BCL7B, BDNF, BHLHE41,
BMI1, BST2, BTG2, BTG3, C3, CA2, CAMSAP2, CASP10, CCDC59, CCDC86, CCL2, CCL20, CCNE1, CCNL1, CCT2, CD2, CD44, CD74, CD84, CDC25A, CDCA4, CDCA8, CDK2AP1, CDKN2C, CENPF,
CHST2, CKLF, CLCA4, CLDN1, CLEC2B, COL15A1, COL1A1, CP, CSF2RB, CXADR, CXCL10, CXCL8, CXCR4, CYP24A1, DDX21, DDX42, DKK1, DLC1, DNAJC15, DNAJC9, DNTTIP2, DUOX2, DYRK2, EIF1AX, ELL2,
ELP1, EMC3, ERBIN, EREG, ETF1, F2RL1, FCER1A, FCGBP, FGFR3, FOSB, FOSL1, GABRE, GCLC, GCLM, GDF15, GJA1, GLDC, GNL3, GPNMB, GPR183, GRAMD2B, GTPBP4, GTSE1, HLA-DQA1, HLA-DRA,
HLA-DRB1, HSPA14, IARS2, ID1, IL18, IL6, INAVA, ITK, KCMF1, KCTD9, KIF14, KIF5B, KLF4, KLK7, KLK8, KLRB1, KRT1, KRT10, KRT17, KYNU, LAMP3, LAMP5, LCN2, LDLRAD4, LEF1,
LIMS1, LMO4, LPL, LYPD1, MAP4K4, MCM10, MIS18A, MMP7, MMP9, MORC4, MPZL2, MRPL58, MRTO4, MSMB, MUC16, MUC4, MX1, MYBL1, NAMPT, NDC1, NEK2, NINJ2, NOLC1, NOP16, NPTX2,
NQO1, NR1D2, NR3C1, NUP85, NUSAP1, ODC1, OLFM4, P4HTM, PDCD10, PER2, PERP, PFN2, PHACTR2, PLOD2, PLS3, PMP22, PNO1, POSTN, POU2AF1, PRKCQ, PRPF18, PSMD12, PTP4A1, PUF60, RAB21,
RAP2B, RCN2, RDX, REXO2, RGCC, RGS2, RIT1, RLF, RNPS1, RPA2, RPP38, RRP12, RRS1, RSL1D1, RTP4, S100A8, S100A9, S100P, SAT1, SELENOP, SERPINB5, SFN, SGCB, SHC1, SIK1,
SINHCAF, SLC7A11, SLN, SMAD7, SMNDC1, SNAPC1, SOD1, SPARCL1, SPDL1, SPRED2, ST6GALNAC5, STK17A, SUV39H1, TACC1, TACSTD2, TAL1, TASOR2, TCEAL9, TEAD4, TGFA, TIPARP, TMEM158, TMX2, TNFAIP8, TNFRSF12A,
TPBG, TRIB1, TXNRD1, U2SURP, UBE2E1, UPK1B, USP16, WDR55, WEE1, WTAP, YAP1, YRDC, ZBTB38, ZC3H12A, ZMYM2, ZNF195, ZNF211, ZNF217, ZNF331, ZNF593
